imatinib DB00619 mouse GSE35559 sample 2525
Mus musculus, Enrichr library Drug Perturbations from GEO

Study: GSE35559
Set type: genes differentially expressed after treatment with a drug or compound
Resource: http://www.ncbi.nlm.nih.gov/geo/

Up-regulated or higher (474):
Abcb1b, Ccr9, Adam33, Adamts6, Adamts7, Adgre1, Adgre5, Adgrg5, Adgrl2, Afap1, Agap1, Agrp, Ahnak, Ahr, Alox5, Als2cl, Amhr2, Anpep, Anxa1, Anxa2, Anxa3, Aoah, Apobec2, Apoe, Aqp3,
Aqp9, Arg1, Arg2, Arhgap22, Arhgap23, Arhgef40, Arhgef9, Arx, Atg9b, Atp6v0d2, Axl, B3galt5, B4galt4, Bcl11b, Bcl6b, Bean1, Blcap, Bmp2, Bst1, C11ORF53, C11ORF96, C19ORF18, C3ORF18, C5ar1, C9ORF152,
Hpca, Cacna2d4, Cacnb3, Cadm1, Calhm1, Camk4, Cblc, Ccdc80, Ccl1, CCL13, Ccl17, Ccl22, CCL3L3, Ccl4, Ccno, Ccny, Cd14, Cd200r1, Cd226, Cd28, Cd300a, Cd300c, Cd3d, Cd3g, Cd63,
Cd8a, Cd8b1, Cd9, Cd96, Cdr2l, Celsr3, Chgb, Chst8, Cish, Clec4d, Clec4e, Clec4n, Clec7a, Clu, Cnga1, Cnksr3, Comp, Corin, Cox6a2, Cst6, Cst7, CTSV, Ctsw, Cul9, Cx3cl1,
Cxcl2, Cxcl3, Cxcl5, Cxcr6, Cyb5r2, Cygb, Cyp11a1, Cyp1a1, Ahrr, Cyp1b1, Cyp2s1, Dagla, Dcaf12l2, Ddx25, Dmbt1, Dnm3, Dock5, Dscam, Dtx1, Dusp4, Edn1, Eepd1, Efna5, Egr3, Elmod1, Emilin2,
Emp1, Enpp4, Eomes, Ephb3, Ephx1, Ephx4, Eps8, Esam, Eya1, F10, F12, F2r, F7, Fabp4, Fam167a, Fam20a, Fam20c, Fam3b, Fbxw10, Fcer1g, Fcmr, Fgf2, Flvcr2, Fn1, Fnip2,
Fosl2, Foxq1, Fpr1, Fpr2, Frmpd1, Fyb1, Gata1, Gata3, Gdf15, Gfi1, Gkn2, Golga7b, Golt1a, Gpc1, Gpc6, Gpnmb, Gpr146, Gpr176, Gpr68, Gprin3, Grk3, Gsn, Gsta3, Gucy1a1, Gucy1b1,
Hacd4, Havcr2, Hc, Hdgfl3, Hectd2, Hecw1, Hemgn, Herc2, Hivep2, Hk3, Hmox1, Hp, Hpgds, Hs2st1, Htra1, Icos, Id2, Ifitm2, Ifitm5, Ifng, Igdcc4, Igf1, Igfbp4, Igfl3, Iglon5,
Igsf6, Igsf9, Il1b, Il1r1, Il7r, Inhba, Inpp4b, Inpp5j, Iqsec2, Irs1, Islr, Itga1, Itgax, Itgb7, Itk, Jdp2, Kcna4, Kcnk10, Kctd15, Kera, KIAA2022, Kif13a, Kifc3, Kit, Klk8,
Lag3, Lamc2, Large1, Lat, Lck, Lcn2, Ldhb, Ldhd, Lgals3, Lif, Lilrb4a, Lmna, Lmo1, LOC100132146, LOC389895, LOC728392, Lonrf3, Lpl, Lrrc34, Lrrn2, Ltbr, Ly6d, Lypd6b, Lyz1, Mafb,
Maff, MAGEA11, Marco, Mctp1, Mdfi, Mep1a, Mmp13, Mmp14, Mmp25, Mmp8, Mms22l, Mpp2, Mpped2, Mpv17l, Mrc1, Mreg, Mrgprg, Ms4a4a, MS4A6A, Ms4a7, Ms4a8a, Msr1, Myl10, Myo16, Myo18b,
Myof, Ndrg1, Nectin1, Niban2, Arc, Npy1r, Nqo1, Nr4a1, Tec, Nr4a3, Nrxn1, Nt5e, Nupr1, Nyx, Olfm1, OR5H2, OR5H6, Osbpl3, P2ry1, P3h3, Pabpc1l2a, Pak4, Pappa2, Patj, Pcdhb6, Pcp4,
Pdcd1, Pdgfa, Pdlim4, Pdpn, Pdx1, Penk, Pf4, Pgpep1l, Pid1, Pkdcc, Pla2g7, Plau, Plaur, Plekhg3, Plpp3, Plxdc2, Ccn3, Podn, Rbp4, Ppfibp2, Ppm1h, Ppp1r3b, Prex2, Prkca, Prkcq,
Pros1, Prr15, Prr7, Psme3, Ptgs2, Pth1r, Ptpn5, Pygl, Pyroxd2, Rab11fip4, Rab11fip5, Rab20, Rab3il1, Rab40b, Rab6b, Rab7b, Rad51c, Rai14, Ramp3, Rapgefl1, Rarg, Rasgef1a, Rasgef1b, Rasgrp1, Rbpj,
Rcvrn, Reep1, Renbp, Reps2, Retn, Rgs10, Rnd3, Rnf128, Rpl3l, Rragd, Rtn4rl1, Rusc2, S100a8, S100a9, S1pr1, Sack1h, Sall2, Scara3, Scml4, Scn3a, Scn3b, Sdr9c7, Sectm1b, Sel1l3, Sema4b,
Sema4c, Sema4f, Sema6d, Septin4, Serpinb2, Spic, Serpinb8, Sgk1, Sgpl1, Sh2d1a, Sh3pxd2b, Sirpa, Skap1, Slc11a1, Slc13a3, Slc16a3, Slc1a4, Slc22a23, Slc40a1, Slc41a3, Slc49a3, Slc6a12, Slc6a19, Slc7a11, Slc7a2,
Slc9a9, Snn, Socs2, Socs5, Sod3, Spry1, Sqor, Srek1, Srxn1, St6galnac2, St6galnac3, Stab1, Stc2, Ston2, Stxbp6, Synpo2l, Tafa3, TAS2R1, Tbc1d30, Tex12, Tex14, Tgfbi, Tgfbr3, Tgm2, Thbs1,
Tiam2, Timp1, Timp2, Tmem151b, Tmem196, Tmem202, Tmem229a, Tmem37, Tmem86a, Tmie, Tnfaip2, Tnfrsf1a, Tnfrsf25, Tnfrsf9, Tnfsf14, Tnfsf15, Tnfsf8, Trat1, Treh, Trem2, Trim16, Trim36, Trnp1, Trpc3, Trpm6,
Tuba8, Txk, Tyrobp, Uap1l1, Ubash3a, Ung, Usp2, Vat1, Vax2, Vpreb1a, Vstm2l, Vwf, Wnt16, Xcl1, Zap70, Zfhx3, Zfp521, Zfr2, ZNF205, ZNF705A, ZNF791, Zscan5b

Down-regulated or lower (126):
Abcg1, Adcyap1r1, Aicda, Ankk1, Arl11, Art4, Bace2, Bmper, Brca1, C10ORF90, C17ORF97, C1ORF106, C3ORF80, C3ORF84, Ca2, Cabp4, Ca3, Catsperq, Ccdc116, Ccdc38, Cdkl1, Cela2a, Cip2a, Cnga4, CNTNAP5,
Colec10, Crhbp, Dbx1, Dchs1, Degs2, Hrh2, Dkk3, Dnai2, Dusp26, Ecm2, Ell3, Enpp6, Eppin, Fcrl1, Flt4, Gad2, Gatm, Gimap7, Gpr12, Grm6, Grtp1, Gtf2a1l, H1f3, Hao2, Hjv,
Hoxb1, Ido1, Ifitm3, Ifnk, Il18rap, Iqcj, Kcnj1, Kcns1, Kif27, Klhl14, Kncn, Krt19, Lcn10, Lcn9, LHFP, LOC646862, Lrrtm2, Ltb, Lyg2, Mal2, Mfap5, Mixl1, Mob3b, Mogat1, Msrb3,
Nap1l3, Net1, Neurl3, OR1I1, Or2f1, Or4c3, OR5B17, Or8j3, P2ry13, Padi3, Pcdhb3, Pnma8b, Ppp1r9a, Prdm8, Prg2, Prokr1, Prox1, Rem1, Rflnb, Rgs5, Rnase4, Rnf207, S1pr5, Samd5, Shh,
Slc2a5, Slc35f4, Slc9a5, Smpdl3b, Spo11, Steap4, Sytl3, Tcf7l1, Tigd5, Tmem171, Tmem207, Tmem26, Tmem52, Tmprss11e, Tmprss13, Tnfsf11, Tnr, Tpbg, Trpa1, Tssk2, Ttc24, Ttll9, Vwa5b1, Zar1, Zfp541,
Zfp879
